GIMAP7
Homo sapiens, Enrichr library LINCS L1000 CRISPR KO Consensus Sigs

Set type: genes differentially expressed after knockdown, knockout, mutation or overexpression of the named gene
Resource: https://maayanlab.cloud/sigcom-lincs/#/Download

Up-regulated or higher (244):
ABCC4, ADAR, ADARB1, ADD3, ADGRG2, AHNAK, AIDA, ALB, ALDH5A1, ANGPT1, ANP32A, APLP2, APOA1, AQP3, ARG2, ARNT2, ASPM, ATAD2, ATN1, AUTS2, B4GALT5, B4GALT6, BCAM, BEX1, BEX3,
BMP2, BTG3, BUB1, CACNA2D2, CALML3, CAMSAP2, CAPN15, CAPRIN1, CASP10, CAV1, CBX5, CD40, CD74, CD99, CDKN1B, CLGN, CLIC5, CNN3, COL1A2, COL6A1, COL6A2, CPE, CRABP2, CREB3L2, CS,
CSGALNACT1, CYP4B1, DENND1B, DHRS2, DIRAS3, DNAJA3, DPYD, DUSP6, EIF1AY, EIF4G1, EIF5A, ELMO1, EMP2, ESYT1, ETS2, EXOC7, FABP4, FASN, FBXO21, FGF14, FGG, FKBP4, FNDC3A, FOLR1, GAS2,
GCG, GIMAP6, GNAS, GPC3, GREB1, GSE1, GTF2I, HACD2, HACD3, HAS2, HDGF, HMGB1, HMGN3, HNRNPA3, HNRNPH3, IARS2, ID1, ID4, IDH1, IFI16, IFRD2, IL13RA2, IL27RA, INAVA, IPO9,
ISOC1, ITGA6, KDELR1, KLK5, KPNB1, KRT14, KRT5, LAMP3, LAPTM4A, LARP1, LEPROT, LPAR6, LPL, LRP8, LSM5, LTA4H, LYPD1, MACF1, MATN2, MEIS2, MSLN, MT1M, MYBL1, NBPF10, NCOA3,
NDC80, NDFIP1, NDNF, NELL2, NEMP1, NIT1, NKX2-1, NOTCH2, NOTCH2NLA, NSG1, NUCKS1, NUP160, NVL, OBSL1, OPN3, ORC1, PAPSS2, PBX3, PCBP1, PCSK1, PCSK1N, PDZD2, PEA15, PEG10, PEG3,
PELI1, PHIP, PIEZO1, PLA2G1B, PLA2G4A, PLCXD1, PPBP, PPOX, PPP2CB, PPP2R5E, PRKAR1A, PRKCA, PTN, PTP4A3, PTPN4, PTX3, RBMS1, RCN2, RERE, RGCC, RHOBTB3, RNF144A, RNPS1, RREB1, RTN4,
SCARB2, SCG5, SCGB1A1, SCN3A, SEC14L1, SELENBP1, SELENOP, SFTPB, SFTPD, SH3BGRL3, SHC1, SIRT3, SLC35E2B, SLC35G2, SMARCA1, SMARCC2, SMC3, SNAP25, SON, SOS1, SOX11, SOX13, SPOCK2, SPON1, SPRED2,
SPRY1, SPRY2, SRSF1, SST, STK10, SUSD4, SUSD5, SV2A, TAGLN3, TARP, TBC1D31, TCERG1, TENT4A, TFPI, TFPI2, TGFB1, TGFBR3, TGOLN2, TM4SF1, TMEM255A, TMT1A, TNKS, TNPO2, TNS1, TSC22D1,
TTC3, TUSC3, TUT4, TXNIP, UBA6, UCHL1, USP6NL, WDR26, WNK1, WT1, WWC3, YES1, ZBTB16, ZBTB20, ZEB1, ZFP36L2, ZMIZ1, ZNF148, ZNF331

Down-regulated or lower (246):
TFF3, ELF5, DNAJC15, TRIAP1, NANS, PIN1, SPATS2L, MEF2C, KRT7, CNN1, IRF8, DACH1, DDIT4, RBKS, TOB1, EAF2, MAN1C1, MITF, UGCG, TMPRSS4, MYBPC1, RGS10, GREM1, RFK, GADD45B,
SLC12A2, RHOB, MTERF3, GPX4, TPD52L2, SLC27A2, AMACR, TUFT1, GMDS, VCAM1, GATA3, HMGCS2, DIPK1A, RPS4Y1, MID1, EVL, PLTP, NXT2, KIAA0930, CXCL5, HSPA1A, SERPINB9, CHAC1, ECM1, ACKR3,
COL10A1, GLT8D1, VNN1, BATF, AHR, GPR137B, IER5, CST3, TBC1D8, LIMK2, COG7, GRAMD2B, COMP, CCL19, IDH2, SMPDL3A, CD14, SLC25A13, PRPS2, MFAP3L, ARPC4, ELF3, GPX1, TXNDC9, ACTA1,
EVI2A, GALNT7, LPAR1, MS4A4A, COX7A1, ATG3, IL1RN, ISG15, ZNHIT1, STOM, MUC5B, TPD52L1, ACOT9, CRIP1, BIRC3, ANXA5, SAMSN1, SUGCT, MFAP5, KCNN4, LY86, RGS1, LSR, CAPN3, EFEMP1,
THBS2, CEACAM6, HTATIP2, TRPM4, ACTN1, ARID4B, MLPH, PTGES, SERPINB6, KCNE4, SULT1C2, HILPDA, NFKB1, GSTZ1, RAI14, BHMT, STXBP2, HEPH, GINS2, AMIGO2, EEF1D, CKS2, PLOD2, TOX3, CDK2AP2,
BAG3, SLC2A10, RAB40B, TNC, DACT1, HCLS1, NAT1, OSBPL1A, BLNK, PCLAF, HPRT1, FCGR2A, LTF, PCNA, PHLDA2, LOXL2, DERA, NCALD, CGRRF1, CTSH, AGR2, OLFML2B, SMCO4, NNMT, BASP1,
HTR2B, LSM7, ARMCX6, RELB, PPP1CA, TMEM176A, PADI2, TNFAIP2, PDLIM1, C1QTNF3, CP, MMP9, POLD4, FKBP10, BUD31, PLAU, TCIM, LYZ, EGLN3, CLEC11A, TNNT1, S100A8, TSPAN1, SNRPB, PSCA,
AOC1, SOX4, TACSTD2, ASPN, THBS1, RASSF2, SPINT2, S100A9, VCAN, CRYL1, CDH3, FEZ1, FAP, BIK, ITGB4, SLN, RARRES1, ICA1, PLBD1, FA2H, CXCL13, CORO1B, EZR, BZW2, LAMP5,
SERPINF1, KRT23, SNX11, MB, PLCB4, PCSK6, HSPA6, FUCA1, SCGB2A2, SERPINB5, MS4A6A, BAMBI, PROM1, FXYD3, TFF1, STK39, ZMAT3, SFRP4, GADD45G, BCL2A1, S100P, CXCL14, CILP, MYL1, SPOCK1,
AHNAK2, ABCA1, CDH1, PLPP2, PWP1, MLF1, LDB3, PLPP1, TMEM176B, PLAAT3, CEACAM5, MUC5AC, CD58, AK4, CYBA, ABCG1, FAM162A, TSPO, TSPAN13, TCN1, RAMP1
